Gene list: CPC006 PC3 6H-l-sulforophane-10.0
Species: Homo sapiens
Database: Enrichr library LINCS L1000 Chem Pert
Set type: genes differentially expressed after treatment with a drug or compound
Resource: https://clue.io/

Up-regulated or higher (40):
- TAFAZZIN (tafazzin, phospholipid-lysophospholipid transacylase)
- BNC2 (basonuclin zinc finger protein 2)
- ZNF586 (zinc finger protein 586)
- ACOX3 (acyl-CoA oxidase 3, pristanoyl)
- CENPC (centromere protein C)
- LOXL1 (lysyl oxidase like 1)
- IGHM (immunoglobulin heavy constant mu)
- CDC45 (cell division cycle 45)
- ANXA2P2 (annexin A2 pseudogene 2)
- ANXA2P1 (annexin A2 pseudogene 1)
- ITGA4 (integrin subunit alpha 4)
- GYG2 (glycogenin 2)
- DDX27 (DEAD-box helicase 27)
- EPOR (erythropoietin receptor)
- MELK (maternal embryonic leucine zipper kinase)
- POLD4 (DNA polymerase delta 4, accessory subunit)
- PTK2B (protein tyrosine kinase 2 beta)
- GNRHR (gonadotropin releasing hormone receptor)
- PID1 (phosphotyrosine interaction domain containing 1)
- CASP1 (caspase 1)
- PHGDH (phosphoglycerate dehydrogenase)
- MYC (MYC proto-oncogene, bHLH transcription factor)
- ACTL8 (actin like 8)
- NR2E3 (nuclear receptor subfamily 2 group E member 3)
- EDA (ectodysplasin A)
- HSP90B1 (heat shock protein 90 beta family member 1)
- PVR (PVR cell adhesion molecule)
- DICER1 (dicer 1, ribonuclease III)
- IDS (iduronate 2-sulfatase)
- GALR2 (galanin receptor 2)
- BSPRY (B-box and SPRY domain containing)
- DDR1 (discoidin domain receptor tyrosine kinase 1)
- GBE1 (1,4-alpha-glucan branching enzyme 1)
- HSPH1 (heat shock protein family H (Hsp110) member 1)
- ABHD2 (abhydrolase domain containing 2, acylglycerol lipase)
- AKR7A3 (aldo-keto reductase family 7 member A3)
- AGRN (agrin)
- NREP (neuronal regeneration related protein)
- CYP2R1 (cytochrome P450 family 2 subfamily R member 1)
- CLEC16A (C-type lectin domain containing 16A)

Down-regulated or lower (75):
H2BC8, OR2B2, PAIP1, GPD2, CLDN18, ARID1A, CRB1, TNFRSF25, DKK3, CLDN7, AKR1C1, CCL18, GAR1, ATRX, RECK, SNRPD1, OTUB1, KIF5B, LEPR, CLEC1B, CNOT4, MAPKAPK2, F7, ACOX1, NUS1P3,
DDX3X, ASGR2, DYRK2, NOS3, GPX1, B4GALT1, CWH43, ZNF821, CCDC85B, ALDH9A1, LOC400084, LHCGR, DNAH6, DPYSL4, RADX, ARHGAP28, NPY, KCND3, ATP2B1, ALDH4A1, BECN1, ANPEP, AP3S2, PHKB, ABCD3,
DDR2, HNRNPH3, EMC7, ATF1, CYP3A43, BBIP1, URI1, TBC1D31, FGA, ZNF862, NQO2, CHRNG, CAPNS1, FBXL18, GATA3, CAPRIN1, CA4, APOOL, BAHCC1, LOX, CASP10, ALDOA, SPAG7, KLHL22, BHMT2
